Organism: Homo sapiens
Source: BioGRID ORCS
Library: Avana (CRISPRn, knockout, Cas9)
Format: Pool, negative selection
Genes scored: 17670
Analysis: CERES
Hit criterion: Score.2 (FDR) < 0.05
Study: Meyers RM (2017), PMID 29083409

Hits (1530):
RAN FAU TXNL4A BUB3 RPL37 YRDC CDC16 RPL12 PSMB6 HNF1B RPS20 FARSB POLR2J PSMD7 EEF2 POLR2L CDCA8 PSMA3 SARS1 KIF11 TBC1D3C PSMB3 NCAPG RACK1 EIF2S1
RPS13 DBR1 RPL23 RNPC3 SNRPA1 CDC123 COPB1 DPAGT1 WDR43 RPL4 SNRPD1 HNRNPK KPNB1 SNRPF BCL2L1 CHAF1B EIF3G RPL10A PFDN2 DAD1 SNRNP200 MYC RRM2 SRSF2 PRPF19
SPC24 CENPW RPL9 SUPT6H PAFAH1B1 MED30 PSMD14 AIRIM CDC45 TRMT112 POLE2 SS18L2 HAUS1 H3C15 RUVBL1 PSMA1 WEE1 POP5 PPP1R2 WDR82 POLR2I POLR2D SNRPB PSMA6 PRPF8
RPS11 CDC27 PCNA TUBB RPA2 NEDD1 SFPQ RPS8 DHX37 RPS28 ETF1 LSM2 COPG1 RRM1 PRPF38B NCBP2 VPS25 SNAPC1 RPS3 CDC23 SNRPE DYNLRB1 ATP6V1F SMC4 LUC7L3
DTYMK ATP1A1 DDB1 ATP6V1A RPS29 CDC20 COPS6 SBDS DONSON DDX49 RPL11 PSMD6 UTP4 RPLP2 RPS6 PLK1 PRELID1 GEMIN5 VCP RPS19 ZPR1 ANKLE2 NUP43 RPL17 CCT3
RPS15A KIF18A RPL6 CPSF4 CRKL POLR2A ZNHIT2 XAB2 ATP6V1B2 ZMAT2 WDR75 WDR74 CHMP6 NIP7 SRSF7 CDK1 RNGTT RPL8 MMS22L RPAIN RBM25 PCBP2 MAK16 TINF2 VHL
RPL27 ESPL1 CACTIN SMC2 PABPN1 SYS1 PSMB4 SF3B4 SF3A1 TOP2A ANAPC11 XRCC6 SAP30BP EIF1AD PSMA5 INTS3 SNRPD2 RBM39 HSPA5 PAXBP1 PSMA7 UTP15 RPL7A BUD31 DNAJC17
NUDT21 ATP6V0C POLR1C U2AF2 MED11 CLTC SEC61A1 UBL5 ELOB UBE2M RPS24 CIAO3 RPL35 GTF3A COPA PDCD2 EIF3B ST20-MTHFS CCT4 TBC1D3H HEATR1 RPS9 AFG2B GSPT1 RSL24D1
NUS1 SF3B5 WDR18 NDC80 CHEK1 THOC3 GPN3 PSMD4 RPL24 EIF3E RPL19 PSMD3 DDX41 BRF2 ANAPC4 RPLP0 RPL18 EIF3A EIF4A1 SF3A2 ACTR2 RPL32 XPO1 YARS1 OSGEP
RABGGTA AARS1 RPL7 EIF5 SMU1 CDC5L SRBD1 TCP1 PUF60 POLR3K ALG2 PPP1R12A GINS2 SF1 POLR2E SOD1 PSMG3 ARMC7 RPP21 RPA1 ELP5 CENPK TRAPPC8 PPP2R1A EIF3M
NACA SENP6 LSM7 TSR1 INTS11 CPSF1 UTP20 CDK7 LRR1 CFAP298 NFS1 RPS3A SEPHS2 HSPE1 KIF18B RPL31 WBP11 RBM8A RPS16 PDRG1 TUT1 PSMC5 CTCF SMN2 LTO1
RPL14 NUP93 PRPF31 TMED7 GRB2 ATP6V0B SNW1 POLR3A HNRNPC SRP14 RFC3 MVK USP5 RMP64 POLR2C SNAPC2 TUBGCP2 RPL36 COG3 RUVBL2 FAM86B1 HYOU1 FBL MASTL HNRNPH1
BOP1 SUPT5H TIMELESS ANAPC2 CDC7 RPS25 NARS1 DTL KARS1 CEP43 DUT CLNS1A TRAPPC1 MCM7 MIS18A POLR1F POP7 DDX56 QARS1 DDX24 RPL27A RABGGTB EIF4A3 SF3B1 POLR2B
EXOSC8 NIFK SDE2 TANGO6 NUP133 TAF6 EIF6 TACC3 GPX4 GUK1 DDX55 NXF1 MARS1 DHX8 RPP40 RPAP1 FNTB HSPA9 MAT2A CCNA2 CNOT3 TARS1 ATP2A2 ELL SNAPC5
COPB2 RPL23A EIF2B3 NCAPD3 TERF2 RPN1 CIAO1 NUP85 RFC2 NOC4L TPX2 CKAP5 RPL5 TAF1C GTF2B SRSF3 CNIH4 DPH3 GTPBP4 BIRC5 ARIH1 FCF1 CIAO2B SSU72 RPS27A
CRNKL1 EIF3I MED6 TIMM10 PSMD1 NOL6 DYNC1H1 ARL2 DCTN6 IMP3 FOXD4 UXS1 EIF3H HNRNPU SMG6 CRCP GINS1 WNK1 SLC39A7 PDCD11 CHMP5 RPS15 TOMM40 NUP205 PSMC3
SMG1 ERH MTBP EIF3CL SAE1 NUF2 WDR7 RACGAP1 TBCB RBM22 POLE CDC42 SEC13 NAA25 RAD21 H2BC11 POLR3H RPS2 PELP1 GPN2 NRDE2 DHX15 PRPF38A USP7 ORC6
PTPN23 EEF2KMT POLR2K YKT6 EXOSC10 POLR1A POLR3B MTREX PSMC2 TRAPPC4 TRNT1 NFE2L2 MED8 POLD3 AURKB SNRNP27 TUBGCP5 EXOSC6 ATP6V1G1 ILF3 SLC7A6OS KRI1 CENATAC RFT1 PMF1
UBTF DHX33 INTS9 RPS14 BUB1B CCDC59 CHCHD1 ECT2 DDX42 PMPCB KTI12 CHERP BCLAF1 UBC PSMG4 NCAPG2 EEF1A1 TONSL PHB1 BORA PSMA4 BCAR1 NOL9 CENPC TAF7
YJU2 DYNC1I2 SON PCF11 THOC1 MDM2 RPL15 PSMD2 XPO5 PAK1IP1 NELFB INTS5 TLN1 TNPO3 ELP3 HINFP CUL1 EIF3F SF3A3 BYSL VARS1 BUD23 IK SNU13 NSF
H3C13 LSM8 PRIM1 SSRP1 ISCU CARS1 RRP12 RPL3 PRC1 SNRNP70 RRN3 CCDC86 NOL10 RRS1 WWTR1 RPL37A NOTCH2NLA AK6 ZNF830 NPLOC4 H2BC13 ELP6 SART1 SEM1 EP400
RAE1 HAUS5 ROMO1 TRIAP1 CDCA5 FERMT2 CHD4 SPOUT1 ELP1 PHF5A NOC3L SNAPC3 PSMD13 VPS33A DHDDS MDN1 EIF2B2 CDC6 HAUS6 DDX54 ALG11 CDT1 CENPN DNAJC9 PAM16
MTOR GARS1 CTDP1 CCND1 EEF1B2 POLR1E RPS18 USP36 TRRAP OR4F21 C19orf53 RPL13 WDR5 CHAF1A PWP2 ANKRD20A2P PSMD11 TRAPPC5 PSMC6 PSMA2 ARCN1 RPP30 INCENP TRAPPC3 H2AC20
ISY1 NOP56 CENPT SNRPC MST1 SBNO1 PMPCA KIF23 SF3B2 PTPA EBNA1BP2 GET3 CDK6 PDAP1 HOXC10 NEDD8 IPO9 SPC25 GPS1 UPF1 RBBP5 SRP72 BMS1 EFTUD2 SGO1
ECD URB1 SAP18 GPN1 COPS5 TERF1 TMEM258 NOP2 SNRNP25 FMC1-LUC7L2 CLP1 ESF1 NUTF2 POLA2 DCTN3 EXOSC4 PPWD1 GTF2A2 POLR2G CDK9 PPP1R8 RPL18A HMGCS1 PRPF3 DCTN5
MAD2L2 YARS2 VPS41 CUL2 NAA50 MCM4 TAF5 PGD CPSF2 MCM2 PPP1R11 FBXO5 CCT2 MRGBP UTP3 CHCHD4 GMPS SMG5 DARS1 RGPD6 SYF2 CCND3 LONP1 ALDOA RRP15
IARS1 PFDN6 GINS4 HDAC3 POLR2H SHQ1 SCFD1 RBBP8 INTS4 PCBP1 SASS6 CENPE HARS1 YPEL5 ZBTB11 RPS12 PLA2G10 URI1 ACTL6A POLR2F SOD2 IMP4 COPE AAMP PPP1R7
PPA1 EWSR1 DDX47 EXOSC3 LSG1 RNPS1 RAD51D CTNNBL1 ARGLU1 ACTR8 VPS28 RPAP2 SRSF11 ABCF1 CWC22 EEF1G AURKA NUDC PTK2 TAMM41 TPR RIOK2 UPF2 INTS1 PRMT5
NOB1 NFYC RPS17 DDX10 PSMB2 KANSL3 DDX27 RBM28 GRPEL1 AFG2A NOP10 SRFBP1 CAPZB SNIP1 DCLRE1B NELFA RPN2 XRN2 RPF1 AQR CDC37 VPS18 PELO TSC22D2 HSPD1
TUBGCP3 NCAPD2 TXN IPO7 ARF4 UBAP1 TMED2 SEH1L SART3 METTL16 TBL3 CSE1L HYPK EXOSC7 ILF2 UFD1 ZNG1B TOMM22 LYRM4 SUGT1 BANF1 PPP1R15B GTF2A1 WARS1 NAA15
CDK4 TUBB8 ATL2 NLE1 MED1 NUP88 WDR77 PRPF6 THOC7 GTF2E1 SACM1L NOP16 UBE2N SMC3 CINP HAUS8 NAPA VPS51 RCC1 TBCA OR4F4 RBM17 NVL ZNF207 SPCS2
TAF8 HAUS4 PPAN KRR1 VIRMA NSMCE3 GINS3 NDOR1 ADSL U2SURP BRIX1 TICRR RIOK1 ZFC3H1 NMD3 SRP54 PRMT1 MYBBP1A CHORDC1 CDK11A SETD1A RPLP1 TGS1 CENPH FNTA
H3-3A NOP58 EPOP H2BC18 RPE STX5 UFM1 WDR46 SPCS3 PPP6C MOCS3 RSL1D1 EIF3D CMPK1 HMGCR LAMTOR4 RPL41 CHMP2A PHAX EIF2B4 TUBGCP4 TARDBP NBPF11 TTI2 NUDT4
BARD1 JAZF1 INTS7 SRSF1 H2AZ1 TTC27 UBR4 H2BC6 DHX36 NPAT PTPN11 USPL1 VPS13D MFAP1 PHB2 U2AF1 RPL17-C18orf32 RUMY2 PHF12 ZNG1E PI4KA SNRPD3 H1-4 DENR KIN
KAT5 SNRPG UBA5 POLR1B ANAPC13 PPP2R3C EFL1 PRPF4 TMX2 RPL38 ACTR1A POTEG TIMCC TFRC EPN3 NMT1 PYM1 SNUPN SLC33A1 PPM1E RBAK-RBAKDN DDX51 PCID2 AHCTF1 ITGAV
COPS3 ANAPC5 BRK1 FADD RPA3 CHMP4B CENPA SYMPK MED17 MRPL27 CTU2 DNM2 PIK3C3 LINC03124 WDR12 PGBDF WDHD1 SDHD DDX21 PSTK CIAPIN1 TSPYL5 SPTSSA KIF2C GLE1
PNO1 MARS2 KATNB1 SF3B3 PRPF40A SRRT NRBP1 TEDC2 CCNH MCM5 ALG14 729574 NOM1 PDCD6 IFITM3 POLR1H MVD PSD4 FAF2 RPS5 EIF2B5 CCNK RBM14 PPP1CB RTF1
PABPC1 LSM3 HNRNPM WDR55 AHCY VMA22 CSTF3 CFD SEC61G ELOA3BP AKIRIN2 OIP5 URM1 MMS19 ING3 RRP1 PSMD12 PSMB7 COPS8 PKM HAMP CDK2 ZNF559 MPHOSPH10 PARD6B
MSRB1 PRKRA XRCC3 RPSA THG1L WDR3 KANSL2 FGF10 ZNF407 CYP4F11 RBM19 SEC16A ST20 PPP1R10 ZBTB35 ELMO2 BRF1 KLF7 OTOP1 RAD9A RBM48 MED9 NCBP1 BCDIN3D SLU7
KMT2D TBCC ACTR10 FIP1L1 GTF2E2 EEF1AKMT3 MCM3AP RHOQ CPSF6 RPS27 ANLN MRPL57 CSTF1 DSN1 ARL4D PPIL4 NSA2 MRPS21 MRTO4 PFN1 SRRM1 GNL2 EXOSC1 MAX RPS7
COX17 TTC1 MED26 TUBG1 C19orf25 TSFM TOP1 UAP1 FAM25G HCFC1R1 DDX11 YEATS4 GCN1 SNRNP40 TOP3A TTF2 EXOSC2 GMPPB UBQLN4 ZNF574 SCAP BANP CEP131 STK11 CFLAR
BUD13 NRF1 BUB1 UBA2 CENPX RANBP2 UBE2O MNAT1 OR4F16 ANAPC15 CCNL1 GGPS1 UBA3 SEC63 DDX19A STRAP H2BC14 H2BC4 FARSA CLSPN PPP1CA PPIA FXN GOLGA8K NPIPA1
GEMIN4 SUPT16H PYROXD1 COPZ1 ATP6V1D PPP4C EPRS1 TPP2 NUP155 INTS6 DDOST CYC1 SPDL1 NAT10 ABCG1 PTAR1 POLD1 YAE1 NOP9 CNOT9 DPY19L2 MARCHF9 DMAP1 ZNF492 KLC2
H2AC13 HOXD11 EIF4E AP2S1 NUP153 NDUFAF8 ANKRD17 KCMF1 GTF2F2 PPP4R2 BDP1 HMGN2 KLHL11 XRCC5 COPS9 RPP14 RANGAP1 MRPL49 SURF6 EIF4G2 ZNF382 AQP7 UNC50 MKRN1 ELAC2
ICE2 ADRM1 CCT5 GAPDH TRAPPC11 TCOF1 MED4 MRPL10 NFYB DPPA5 PWP1 CDAN1 PSMB1 ATP6V1E1 ZBTB17 TOPBP1 RPS23 ICE1 C12orf56 CNOT2 PRDM10 ZNG1C TMEM240 PLK4 MIS18BP1
USP17L5 EIF1 ABHD11 CEP192 GSDMD UTP23 ZFP36L1 SEC62 CHMP7 MRPL33 SRPRA POLR3C ACD NPB TMA16 CCDC174 NBPF15 TRAIP FEN1 OSTC RTTN UQCRH TPT1 KRABD5 IMPDH2
SERBP1 ZNF254 SNRNP35 PFDN1 YY1 UBE2L3 DHPS MLST8 UBE2I TMEM127 SRP19 SUPV3L1 H2AC12 SETD5 RAB6A RPL26 DDX23 HECTD1 STIL NAPG GNL3 USP10 SNAPC4 MRPL21 MAIP1
TRA2B GOSR2 FAAP20 FRG2 SKA3 CYP27B1 NOLC1 DYNLL1 SETD2 ATP23 METTL3 THAP1 KAT8 NDC1 TBCD RSAD1 DNAAF10 ANAPC1 MAU2 REV3L CWF19L2 RPL28 ATP6V1H COG8 DCTN2
MRPL4 MRPS34 PRAMEF6 ALG1 CYP2A13 MTRNR2L8 ZFP69B IRS2 ATP5F1D RINT1 TIMM44 EMC3 GATAD2A CPSF3 KRTAP5-7 RPAP3 SFSWAP NUP98 ATP5F1E CIAO2A PRRC2A TSEN54 ARPC4 NAE1 SLC2A1
OR11H1 PSME1 HJURP STUB1 RAB18 MRPS9 SLC7A5 CYS1 TOMM20 WDR54 RAC3 PLRG1 ATP5MF OR1J1 PSMD8 RAB4A MYG1 NBPF3 STX18 TBC1D3B RFK YBX1 TMED8 COPS4 EIF2B1
PTBP1 MRPS23 DHX16 P3H4 OS9 GLRX3 USP8 RAD51 SCNM1 DPM2 AP2M1 DET1 RPL29 RAB7A COG2 UBR5 PIGS POLR3F DDN H3C1 RBBP4 MZT1 TAF1D RRP7A NCAPH2
WDR26 SYVN1 LAMTOR2 XYLT2 ACTB NUP62 DDX20 UBQLN1 NHP2 IARS2 RNMT PPP2CA OST4 CDC40 PIK3R4 GJA3 HIRA ESPN SMG8 SLC25A10 DNAJC8 INTS10 PPARGC1B NKAPD1 UBE2Q1
MED22 HAUS3 RNF168 ORC1 NFKBIE SUGP1 STT3B NCKAP1 MEPCE SERF2 SIN3A LLPH HNRNPL IPO13 AFG3L2 OR2A1 SMNDC1 ALYREF POLR3D SNF8 HLA-C NDE1 SMIM7 STRN GRWD1
AHCYL1 CSNK2B GBF1 MANF IPO11 HS6ST1 LIN9 KDM2A USH1G COPS2 ITGA4 EPC2 RPL36AL CMTR1 KIFC2 LRRC37B PC AP1G2 NUP54 WASHC3 ASB6 COASY EPC1 H2AC8 PGS1
ZW10 XPOT PHF13 METTL1 ANKRD36 CHRND PES1 SLC3A2 ARHGAP11B RABIF PCNX3 GTF3C2 XXYLT1 HRAS MRPL34 ISCA2 CENPF PNKP REX1BD OR2T3 NUP35 PAF1 KIF22 ZNHIT3 NHLRC2
OR2T5 USP19 ALG12 PARD3 ASF1B UTP18 TUBA1B PFDN5 NFRKB LPA BRD4 ARF1 DIS3 NUP107 VMP1 NOP14 ZNF676 RCL1 SCTR TIMM13 SOX9 SETDB1 MTPAP ZMAT5 CCT6A
SRCAP OVCA2 NUBP1 NCOA4 PIGX GEMIN6 CS OR7A10 COQ4 RNF4 HNRNPR UBE4B PTRH1 TSEN2 SSBP3 INS MRPS22 ANKRD18A COX5B HSPE1-MOB4 WDR48 INO80 CEBPZ WDR70 DAZAP1
GLIPR1L1 SNAP23 WDR25 TIMM8B RBSN NAGLU TIMM29 RFC5 ESS2 H2AC4 SPATA31A6 MED18 TSG101 ATR EIF4G1 NOL8 TMED10 SINHCAF YEATS2 TNNT2 BORCS5 TGFBRAP1 RPL34 DR1 TM7SF2
RPL26L1 ZNF217 FBLIM1 RPL7L1 NASP PIGO ZMYND8 NPEPPS GFER POLD2 POU5F1B EXOC3 TRIM49C ACTR6 MRPL53 PNISR APC RITA1 NSMCE1 ZNF468 PDCL OAZ1 KRTAP4-2 TWF1 DPM3
H1-2 SRPRB FAM86C1P RPL22L1 POLR3E DVL3 GSTT2B LST1 OR7D4 PSMC1 DICER1 RAB11A RBM5 COG4 ROPN1L IFT70A GFPT1 SLBP RAB13 LETM1 ARGFX NUP160 STX10 POU3F3 COX5A
RBM42 XKR7 COX7C HM13 TICAM2 ZNF253 SLC35E3 STAT5A DLG1 CTDSP2 SUMO2 STARD7 MRPL12 RNF41 DCTN4 RHOF HOXB9 OSBP NUCLEOLIN CDH2 LOC7795 THOC6 GOLGA6A MRPL41 PKMYT1
INHBE ZRANB2 EXOC8 JMJD6 SLC1A5

Screen: Cell-essential genes in Caki-2
To identify gene hits at an FDR < 0.05, ORCS estimated FDRs for the CERES Avana dataset using customized gold-standard positive and negative sets of genes. The custom positive set included genes essential in at least 90% of cell lines in both the CERES Avana dataset (PMID:29083409) and the 10 lines included in Bertomeu et al. (PMID:29038160). The custom negative set included genes essential in zero cell lines from one of the two datasets and in <=10% of the other dataset.
Cells: Caki-2 (Cancer Cell Line)
Setup: Timecourse, 21 Days
Phenotype: cell proliferation
